ACY3
Homo sapiens, Enrichr library LINCS L1000 CRISPR KO Consensus Sigs

Set type: genes differentially expressed after knockdown, knockout, mutation or overexpression of the named gene
Resource: https://maayanlab.cloud/sigcom-lincs/#/Download

Up-regulated or higher (247):
CAV1, IFI44L, REG3A, GABRE, MX1, AKR1B1, BST2, MT1M, LRRN3, ATP1B3, EEF1A2, TRIM22, CEACAM6, MT1X, DEPP1, TIMM22, CLU, PAX6, SERPING1, DNAJA3, PAM, MET, TALDO1, GRK5, BMP2,
IFI35, OAS2, MTUS1, CEBPA, NT5E, ANXA3, FABP4, ETS2, TMBIM1, RBP4, GNAS, LGR5, RTN2, PLCB4, TKT, IFIT3, SCEL, TFPI2, TAC1, UCHL1, FST, MID1, ADIPOQ, CTSZ, MEIS1,
HOXB2, TGFBI, PCSK2, SEZ6L2, ATF3, TPM2, FHL1, PROCR, ADGRL2, VSNL1, GPX1, DKK3, DPP4, DSTN, GALNT12, GAP43, TM4SF1, GLRB, MGP, IFI6, SST, ALDH1A3, PPL, INHBB, LAMB1,
INA, SV2B, KCNK3, FLRT3, TP53I3, NIT1, IKZF1, FOSB, GRIA2, HSPA1A, PRSS3, PLAAT3, PARP12, TUBA4A, RGS5, STMN2, GNG3, GBP2, FNDC3B, NEFM, PLIN1, MEOX2, NPY, MT1G, PCP4,
NPTX1, MCAM, EHBP1, ADAMTS1, KANK1, MAB21L1, ATP1A2, PLXNA2, ADAM10, MAGED1, PPP1R13B, CADM1, ADM, PTPRM, FMOD, SCG2, PTPRN2, LRRFIP1, CD320, PLS3, INSM1, C3, MFAP5, SYT1, RSAD2,
IFI27, PHACTR2, CRYAB, SLC35G2, ASPH, FBXL12, TRIP6, IARS2, MAOA, MT1H, CD55, TRIO, ACKR3, IFIT1, EPB41L4B, DNAJA1, IFI16, PLXNB2, EMP1, CXCL11, BCL2L2, BRD4, EGFL6, KRT18, S100A10,
OBSL1, TPD52L1, CHGA, ISG15, IFI44, CALB2, GNG11, RBMS1, DHDDS, ATP9A, MVP, TMEM35A, GPX3, LGALS3BP, MBNL2, LEP, VWF, SNAP25, RTN1, HOPX, S100A6, CDKN1A, CHGB, ITGA7, NDRG4,
GPC3, PDZD2, CCND2, SCG5, CUL1, ASNS, SETBP1, MSL1, XAF1, PCSK1, PDE8B, ADH1B, PCNA, ZIC1, CPE, CITED2, SERPINB2, RBM47, ZBTB16, GRB7, IGFBP5, SLC7A5, MX2, LY6E, STAT1,
NEFH, ALDH2, HACD2, AP3B2, RND3, AGAP1, NRCAM, MLLT3, NMNAT2, MDK, IGFBP6, LMO3, MT1E, TAGLN3, OPN3, NPTN, MELK, OAS3, CEACAM7, ZBED2, S100A14, USP18, CEACAM5, SV2C, MYOF,
CHRDL1, MT2A, SYBU, TENT5A, MGLL, MN1, TYMS, BEX1, E2F2, KCNJ16, GBP1, LAP3, ABCA8, ASS1, STAT6, LIMK2, OAS1, SOX11, PMEPA1, PEG10, KRT7, NUPR1

Down-regulated or lower (246):
FOXC1 RASGRP1 ANXA10 DENND2D LAMC3 TSPAN31 TPD52 ALDH5A1 SLC27A2 CHST15 THBS1 DIPK1A DCAF16 S100A2 ISLR GPR137B ASB13 SLC22A4 CMC2 SOSTDC1 BBOX1 AKR7A3 HSD17B7 COPS4 PAPSS2
MAN1A1 CTSH MPC2 ENPEP FGFR3 ZBTB18 CELSR2 TMEM14A BCL2A1 VCAM1 S100A7 THAP12 COL6A2 TXNDC9 ANKRD28 SRGN TCF7 CTSW DNASE1L3 PLEKHA5 ESR1 MYB TENT5C BCAS2 RUNX3
MAGT1 PLCG2 AGO2 F2R SPAG4 DCTPP1 NUCKS1 MPO AQP3 FBLN5 HP PIR HAL CST7 PTP4A2 GALNT6 SERPINB4 MAD2L1 COG7 LTBP1 MEF2C PLEK VAMP8 ITGAE CXCL12
EIF4E PIP COXFA4L2 ARMCX6 MFAP3L ABCG2 GBA3 EAPP MB FRZB SERPINB9 CCL5 PHF1 S100A9 COL3A1 SCUBE2 WFDC1 MYBL1 TACSTD2 UGCG GPM6B CYP4A11 RPA3 SNRPG MRPS10
UCP2 MOXD1 GLTP FCN1 SPAG1 KLF2 UGT2B17 HMGN4 SLC6A8 RFWD3 IDI1 YTHDF1 CD27 SS18L2 APOC1 CCN2 NFKBIE PTX3 MED13L TP53 SRD5A1 AKR7A2 RELB RGS10 CETN2
PDZK1 SLC3A1 DBF4 MAD1L1 RAP2C COX7B FBP1 KLK6 POLE3 PI3 FAM234B PIP4K2A LSM6 CASP10 AZIN1 ABHD6 TBC1D9 TMEM45A MME EFHD1 SORL1 CKS2 GZMA HPGD ENOPH1
EZR TKTL1 HOXC6 SLC44A4 PAEP BGN DNAJC12 TBX2 KYNU EAF2 TYRP1 ZNF721 STEAP1 UBE2E3 PDZD8 LTF MAP7 BIRC3 PPP2R3C CA12 BHMT RGS1 CSTA PRG2 THY1
EVI2A PRPF4 NR2F2 STK10 HAT1 LYZ AOC1 CAMLG CDC42SE1 ENO2 IGFBP4 SFXN1 CYP26A1 ARG1 EGLN3 MTERF3 GYPC GZMK PCSK6 DAZAP2 PLAT SERPINF1 PLEKHF2 VNN1 CDC42
CDCA4 ZNF184 FABP7 DAXX FCRL2 CYP51A1 FAM171A1 GATA3 NPL SYNGR2 NSDHL ZFYVE16 BPHL SERPINA1 MSMO1 ADCY2 MLF1 SLC2A4RG TDO2 SLC37A4 SIAH1 CA2 CHP1 SERPINB3 AEBP1
ATP2B1 PTBP2 SNCAIP CTSK MMP12 CNOT9 ARL3 MBNL1 ARPP19 GNG7 ALCAM IFT46 HMGCS2 TUBB2A SLC39A8 NAT1 ENSA THBS2 PPP1R2 KRR1 NNMT
